Organism: Homo sapiens
Source: Enrichr library LINCS L1000 Chem Pert
Set type: genes differentially expressed after treatment with a drug or compound
Resource: https://clue.io/

Up-regulated or higher (54):
ADGRA3, ADRB2, ALOX5AP, AMACR, ARHGDIB, ASNS, AUTS2, BAZ1B, BST2, CADM1, CD74, CFI, CKB, CLU, CNOT4, COCH, COL4A5, CST7, DAB2, DENND1B, DSP, FABP5, FRMD4B, GPNMB, GULP1,
H2BC12, HERC5, HGF, IFI27, IFI44L, IFITM1, IGHM, KRT23, MET, MKRN1, NIBAN1, PERP, PIP, PLS1, PRDM2, PTN, RBP4, SATB2, SELENOP, SERINC1, SIRT3, SMS, SOSTDC1, SPRR1A, TFPI,
TNFSF10, VDAC1, WNT5A, YWHAE

Down-regulated or lower (72):
- IFRD2 (interferon related developmental regulator 2)
- TMEM230 (transmembrane protein 230)
- GABBR2 (gamma-aminobutyric acid type B receptor subunit 2)
- KRT81 (keratin 81)
- CHGB (chromogranin B)
- MRPS16 (mitochondrial ribosomal protein S16)
- TCN1 (transcobalamin 1)
- SFRP1 (secreted frizzled related protein 1)
- MYO5C (myosin VC)
- ORMDL2 (ORMDL sphingolipid biosynthesis regulator 2)
- STRA13
- CDC20 (cell division cycle 20)
- SCG5 (secretogranin V)
- S100A9 (S100 calcium binding protein A9)
- TFF1 (trefoil factor 1)
- BBOX1 (gamma-butyrobetaine hydroxylase 1)
- G6PD (glucose-6-phosphate dehydrogenase)
- REG1A (regenerating family member 1 alpha)
- QDPR (quinoid dihydropteridine reductase)
- GALNT6 (polypeptide N-acetylgalactosaminyltransferase 6)
- PTGIS (prostaglandin I2 synthase)
- AKR7A3 (aldo-keto reductase family 7 member A3)
- AKR7A2 (aldo-keto reductase family 7 member A2)
- ANPEP (alanyl aminopeptidase, membrane)
- SRSF8 (serine and arginine rich splicing factor 8)
- LXN (latexin)
- PIR (pirin)
- CLEC11A (C-type lectin domain containing 11A)
- AKR1B10 (aldo-keto reductase family 1 member B10)
- TST (thiosulfate sulfurtransferase)
- REG3A (regenerating family member 3 alpha)
- MSRB1 (methionine sulfoxide reductase B1)
- IGHM (immunoglobulin heavy constant mu)
- LRP10 (LDL receptor related protein 10)
- ABHD4 (abhydrolase domain containing 4, N-acyl phospholipase B)
- PEG3 (paternally expressed 3)
- MSRB2 (methionine sulfoxide reductase B2)
- NQO1 (NAD(P)H quinone dehydrogenase 1)
- DDX17 (DEAD-box helicase 17)
- SCD (stearoyl-CoA desaturase)
- DENND2D (DENN domain containing 2D)
- FTH1 (ferritin heavy chain 1)
- SLC4A4 (solute carrier family 4 member 4)
- CLGN (calmegin)
- ZNF331 (zinc finger protein 331)
- RBP1 (retinol binding protein 1)
- NIPSNAP1 (nipsnap homolog 1)
- RAB13 (RAB13, member RAS oncogene family)
- CD38 (CD38 molecule)
- FXYD3 (FXYD domain containing ion transport regulator 3)
- HLA-DQA1 (major histocompatibility complex, class II, DQ alpha 1)
- CXCL8 (C-X-C motif chemokine ligand 8)
- THY1 (Thy-1 cell surface antigen)
- MFAP5 (microfibril associated protein 5)
- OLFM4 (olfactomedin 4)
- GREM1 (gremlin 1, DAN family BMP antagonist)
- NDUFAF3 (NADH:ubiquinone oxidoreductase complex assembly factor 3)
- ACTN1 (actinin alpha 1)
- S100P (S100 calcium binding protein P)
- PYCR1 (pyrroline-5-carboxylate reductase 1)
- MYLK (myosin light chain kinase)
- IRS2 (insulin receptor substrate 2)
- TP53I3 (tumor protein p53 inducible protein 3)
- UCHL1 (ubiquitin C-terminal hydrolase L1)
- FAH (fumarylacetoacetate hydrolase)
- COL1A1 (collagen type I alpha 1 chain)
- ANXA4 (annexin A4)
- GMPPB (GDP-mannose pyrophosphorylase B)
- CDC25B (cell division cycle 25B)
- AOC1 (amine oxidase copper containing 1)
- REG1B (regenerating family member 1 beta)
- SEC22B (SEC22 homolog B, vesicle trafficking protein)

Set: LJP006 SKBR3 24H-BMS-345541-3.33
